# Lamivudine-1300 mg/kg in Water-Rat-Liver-3d

Organism: Rattus norvegicus
Source: Enrichr library DrugMatrix
Set type: genes differentially expressed in rat or human cells and tissues after a compound
Resource: https://ntp.niehs.nih.gov/drugmatrix/

Up-regulated or higher (323):
A2m, Abcc2, Abhd2, Abtb1, Acadm, Acat1, Acox1, Acox2, Acsl4, Acy1, Adi1, Adora3, Adtrp, Ahcy, Aifm1, Akr1c14, Alb, Aldh3a2, Ammecr1l, Anapc2, Ankrd13c, Anpep, Apcs, Apoa1, Apoa2,
Apoa5, Arl1, Atp5mc3, Babam2, Bri3, Btbd1, Btf3, C13h1orf115, C17h6orf62-ps1, C18h18orf32, C1galt1c1, C4bpa, C4bpb, C5h1orf50, Cbr4, Ccl6, Cdc50a, Cdh17, Cdv3l1, Cela1, Chst10, Cks1b, Clec4f, Clk4, Cltc,
Clu, Cnot10, Copa, Copb2, Cops4, Cox18, Cox7a2l, Cox7b, Cpq, Cpt1a, Cpt2, Crot, Cstb, Ctsf, Ctsl, Cul3, Cyp2c11, Cyp2e1, Cyp51, Dcxr, Decr1, Depp1, Dhtkd1, Dmgdh, Dnajb9,
Dnpep, Dohh, Dram2, Dstn, Echdc2, Eef1b2, Egfr, Eif5, Emc10, Emc3, Enpp2, Erlin1, Fads1, Fahd2a, Fbxw5, Fcna, Fkbp11, Fmo1, Fndc3a, Furin, G6pc1, Gars1, Gc, Gemin6, Ghr,
Glod5, Glul, Glyr1, Gmppa, Gnmt, Got2, Grpel1, Gstm1, Gys2, H1f0, Hacl1, Hadh, Hao2, Havcr1, Hbp1, Hdip1, Herpud1, Hexa, HIAT1, Hnrnpk, Hnrnpm, Hprt1, Hrg, Hsd17b2, Hsd17b6,
HSD3B, Hsd3b7, Hspa8, Hspe1, Htra1, Igfbp2, Il1rap, Itih4, Ivns1abp, Jade1, Kcna2, Kdelr1, Kdm5b, Pnp, Klkb1, Kynu, LOC679725, Ltap1, Maf, Maob, Mat1a, Mat2b, Mbl1, Mdfic, Med21,
Mgat1, Mgat4b, Minpp1, Mmp2, Mogs, Mpc1, Mpnd, Mrpl16, Mrpl28, Mrpl32, Mrpl53, Mrpl9, Mrps23, Mrps25, Mrps31, Mrps33, Msrb1, Mst1, Mtarc1, Mtarc2, Myadm, Myh9, Myo1b, Nae1, Naxd,
Ndfip1, Ndufa5, Ndufb10, Nedd8, Nfe2l2, Cbfb, Nlgn2, Nme1, Nr1i2, Nubp1, Nudt4, Osbpl9, Osgin1, Pabir1, Pacsin2, Pah, Pbld1, Pcbp1, Pccb, Pck1, Pcsk6, Pdia5, Pecr, Perp, Pfdn5,
Pfkfb1, Pgrmc1, Phpt1, Plekhb1, Plg, Plk2, Plpbp, Plpp2, Plpp3, Plrg1, Pnpla2, Polg2, Ppcs, Ppp1cb, Prdx4, Prkd3, Psma2, Psma6, Psmb10, Psmb7, Ptpn21, Rab11a, Rarres2, Rbbp7, Rbis,
Rbks, Rbm8a, Rbp1, Rcl1, Rdh16, Rdh7, Retreg1, RGD1564906, Rnase4, Rnaset2, Rnd2, Rnf7, Rnh1, Rpl12, Rpp14, Rps17, Rps20, Rps6, S100a16, Sar1b, Scn4a, Scp2, Sdf4, Sds, Selenof,
Selenop, Serp1, Serpina10, Serpina11, Serpina3c, Serpina3n, Sf3b2, Shmt2, Slc10a1, Slc22a18, Slc22a7, Slc25a30, Slc2a2, Slc34a2, Slc37a4, Slc38a3, Slc6a13, Slco2b1, Srd5a1, Stat3, Stmn1, Sub1, SULT1C1, Sypl1, Tacr1,
Tars1, Tbca, Tcp1, Tfam, Timm10, Timm13, Timm8a1, Tm9sf2, Tmed7, Tmem14c, Tmem176a, Tmem205, Tmem223, Tmem39a, Tmem97, Tsen34, Tspan12, Ttc1, Ttn, Txn1, Txndc15, Tyrobp, Uba2, Ube2b, Ube2l6,
Ubl3, Ubr5, Ubxn6, Ugdh, Ugt2b15, Unc50, Usp18, Usp38, Uxt, Vdac2, Vps29, Vps51, Vtn, Wdr12, Wfdc2, Xpo1, Yipf1, Ywhah, Zeb1, Zfand6, Zfp110, Zfp260, Zfp598

Down-regulated or lower (277):
Sptbn1, Mrpl18, Cpn1, Ece1, Tpt1, Atp5mc1, Ak3, Sephs2, Apoe, Rab38, Enpp3, Clpx, Bkgd, Azgp1, Tsc22d1, Gamt, Tmem50a, Pts, Cd14, Amfr, Aldh6a1, Pigr, Cyp3a18, Bsg, Adipor2,
Fasn, Eci3, Yipf5, Cth, Copz1, Otc, Nme2, Nr3c1, Esd, Prodh1, Baat, Ccdc47, C1qbp, Prdx2, Sparc, Cyp1a2, Pgk1, Itih3, RGD1561181, Trappc6a, Nudt16l1, Slc19a2, Sdhb, Gclm, Tst,
Smad5, Mif, Psmg1, Khk, Acta2, Ubl4a, Tfrc, Nipsnap1, Rexo2, Sult1e1, P4hb, Nufip1, Eef2, Jtb, Ndufa3, Ninj1, C1qb, Lypla1, Serping1, Nr1h4, Rps8, Hsd17b10, Map2k5, Cyp3a23-3a1, Rps3a,
Hmga2, Ndufv2, Apoc1, Atp5po, Rps11, Dnase1l3, Lamp1, Cpb2, Tspan31, Aox1, Abcc6, Acadl, Tubb4b, Sirt5, Prodh2, Sumo3, Calm3, Cand1, LOC100125365, Atp5mc2, Pemt, LOC100910973, Spp2, Sod1, Rpl35a,
Cyp2c6, Stbd1, Pmvk, Sod2, Pnrc1, Tsku, Msmo1, Rpl39, Lamp2, Nr1h3, Ppp1r3c, Fahd1, Dus1l, Acsl1, Cldn3, Pklr, Haao, Slc22a1, Fabp1, Acss2, Phlda3, Creg1, Eef1g, Rdh11, Gbe1,
Gclc, Ufsp2, Nit1, Sult1a1, Rps15, Ftcd, Atp5f1a, Atp5f1c, Cd74, Fbp1, Ldha, Acly, Ndufs7, Cxcl12, Etfb, F10, Eif3h, Ppa1, Cdh1, Psme2, Swi5, Uqcrh, Acaa1b, Rpl29, Me1,
Agpat2, Echs1, Mvd, Ibsp, Erp29, Sdc2, Nrep, Pon1, Fth1, Rad23b, Cisd1, Gsta3, RGD1565157, Cyb5a, Ces1c, Ndel1, Psma1, Psmc1, Rida, Tmem256, Ndufs2, Pgrmc2, Stard10, Mcrip2, Aadat,
Nsdhl, Eif4g2, Kank1, Ddc, Isca2, C9, Prph, Grhpr, Comt, Gsta2, Mvk, Nop53, Lipc, Scarb1, Gck, LOC302085, Psmb4, Pxmp2, Avpr1a, Insig2, Snw1, Xpo7, Ube2r2, Adh1c, Abcb11,
Puf60, Mrps24, Dpyd, Pten, Thap3, Akr1d1, Ei24, Rpl10a, Kat2b, Cse1l, Rpl10, Mavs, Nob1, Alad, Cycs, Cisd3, Cyp2c22, Rcbtb2, Papss2, Pebp1, Ran, Nme3, Rpl6, Ssr2, Stac3,
Rbpms2, Ndufaf8, Urah, Tmbim6, Dhrs3, Lamtor1, Dnajc3, Akr7a3, Tat, Carhsp1, Dhrs1, Apoo, Sult2a1, Cp, G0s2, Os9, Tpsb2, Serpind1, Orm1, Fh, C3, Fbxo7, Ca3, Rab29, Vegfa,
Stmp1, Mrfap1, Hp, Gfm1, Rpl23, Cyp7a1, Pdia3, Mgst1, Fgb, Ang, Cavin3, Id2, Arhgef19, Dgat2, Fcf1, Sc5d, Sigmar1, Vkorc1, Mrpl50, Glyatl2, Fam32a, Gldc, Akr1a1, Rpl32, Bach1,
Macrod1, Asgr2
